BRD-A02481876_Importazole_SW620_6.0_h_60.0_um
Homo sapiens, Harmonizome dataset LINCS L1000 CMAP Signatures of Differentially Expressed Genes for Small Molecules

Set type: small molecule perturbation
Association: gene-small molecule associations by differential expression of gene following small molecule perturbation
Measurement: gene expression by L1000 assay

Increased expression (82):
1060P11.3, ADO, ANKRD10, ARHGEF2, ASNS, ATF3, ATF4, BEX1, BTG1, C6orf62, CAST, CCL2, CCNG2, CD44, CEBPB, CEBPG, CHAC1, CHN1, CITED2, CPA3, CXADR, DDIT3, DDIT4, DUSP4, DUSP5,
DUSP6, EIF5, FADS1, FHL2, FOSL1, GADD45A, GARS1, GDF15, H1-0, H2AC25, HAL, HERPUD1, HMGCS1, HOXA5, INHBE, KRT18, KRT6B, LDLR, MAP1LC3B, MARCKSL1, MARS1, MMP1, NT5E, NUPR1, PELI1,
PERP, PHGDH, PHLDA2, PIK3IP1, PLPP2, PMAIP1, POLD4, PRKAR2B, PSAT1, RIOK3, RND3, SEL1L3, SELENOP, SHC1, SHMT2, SLC38A2, SLC3A2, SLC7A5, SNHG32, SPON2, STC2, SYBU, TESC, TGIF1, TRIB3,
TSC22D3, TST, TXNIP, TXNL4B, VEGFA, WARS1, ZNF195

Decreased expression (71):
MRPS28 MTERF3 GSN ST7 PLBD1 PDZK1 AK4 AURKA MYCBP2 SMAD6 ATP1B3 CTPS1 PCOLCE2 GRB14 GOLGA4 CXCL14 RGS1 REV3L ATXN1 MECOM MEIS2 HSPA1A SLC25A13 MNAT1 NSF
PCLAF PSD3 QPRT SLC39A8 CHD9 IGF1R SORL1 MMP9 HOMER2 KRT4 TCF4 KANK1 CAPZA2 WWTR1 GRWD1 CD200 TOP2A AKAP12 TIAM1 HAPLN1 KAZN COPS7A ADCY9 CHST11 CYTL1
PLCB1 PLA2G2A CST7 EPHB2 IL1RN ASCC3 COL9A3 ENC1 SMAD7 WIF1 FYN NUSAP1 ODAM PTDSS1 TM9SF2 CDC42 DDX10 ADGRL2 MBNL1 SYNCRIP FOLR1
